Organism: Homo sapiens
Source: Enrichr library LINCS L1000 Chem Pert
Set type: genes differentially expressed after treatment with a drug or compound
Resource: https://clue.io/

Up-regulated or higher (84):
- ABCF2 (ATP binding cassette subfamily F member 2)
- ACOX1 (acyl-CoA oxidase 1)
- ACTL7A (actin like 7A)
- AGL (amylo-alpha-1,6-glucosidase and 4-alpha-glucanotransferase)
- ALDOB (aldolase, fructose-bisphosphate B)
- ALPG (alkaline phosphatase, germ cell)
- APOE (apolipoprotein E)
- APOOL (apolipoprotein O like)
- ASPN (asporin)
- ATG5 (autophagy related 5)
- ATP6V1C1 (ATPase H+ transporting V1 subunit C1)
- AZGP1 (alpha-2-glycoprotein 1, zinc-binding)
- BMAL1 (basic helix-loop-helix ARNT like 1)
- BMP1 (bone morphogenetic protein 1)
- BTF3P11 (basic transcription factor 3 pseudogene 11)
- C12orf43 (chromosome 12 open reading frame 43)
- C2CD5 (C2 calcium dependent domain containing 5)
- CALY (calcyon neuron specific vesicular protein)
- CASKIN2 (CASK interacting protein 2)
- CCDC144A (coiled-coil domain containing 144A)
- CD81 (CD81 molecule)
- CLN3 (CLN3 lysosomal/endosomal transmembrane protein, battenin)
- CMAS (cytidine monophosphate N-acetylneuraminic acid synthetase)
- CNPPD1 (cyclin Pas1/PHO80 domain containing 1)
- CYP2E1 (cytochrome P450 family 2 subfamily E member 1)
- DDX3X (DEAD-box helicase 3 X-linked)
- DPT (dermatopontin)
- DUSP7 (dual specificity phosphatase 7)
- DYNC1LI2 (dynein cytoplasmic 1 light intermediate chain 2)
- DYRK2 (dual specificity tyrosine phosphorylation regulated kinase 2)
- ERG28 (ergosterol biosynthesis 28 homolog)
- FERMT2 (FERM domain containing kindlin 2)
- FMO2 (flavin containing dimethylaniline monoxygenase 2)
- FUT1 (fucosyltransferase 1 (H blood group))
- G3BP2 (G3BP stress granule assembly factor 2)
- GAL (galanin and GMAP prepropeptide)
- GAR1 (GAR1 ribonucleoprotein)
- GGT1 (gamma-glutamyltransferase 1)
- GGTLC1 (gamma-glutamyltransferase light chain 1)
- GNAT3 (G protein subunit alpha transducin 3)
- H3C8 (H3 clustered histone 8)
- HDC (histidine decarboxylase)
- HNRNPH2 (heterogeneous nuclear ribonucleoprotein H2)
- IGFBP1 (insulin like growth factor binding protein 1)
- IGHA1 (immunoglobulin heavy constant alpha 1)
- IGHM (immunoglobulin heavy constant mu)
- IGHMBP2 (immunoglobulin mu DNA binding protein 2)
- IKZF1 (IKAROS family zinc finger 1)
- IL1R2 (interleukin 1 receptor type 2)
- INO80B (INO80 complex subunit B)
- INVS (inversin)
- IPO9 (importin 9)
- IREB2 (iron responsive element binding protein 2)
- ITPR3 (inositol 1,4,5-trisphosphate receptor type 3)
- ITSN1 (intersectin 1)
- KBTBD11 (kelch repeat and BTB domain containing 11)
- KCND3 (potassium voltage-gated channel subfamily D member 3)
- KCNK7 (potassium two pore domain channel subfamily K member 7)
- LDLRAP1 (low density lipoprotein receptor adaptor protein 1)
- LIMCH1 (LIM and calponin homology domains 1)
- LOC440434
- MAPRE3 (microtubule associated protein RP/EB family member 3)
- NFKBIB (NFKB inhibitor beta)
- NOP14-AS1 (NOP14 antisense RNA 1)
- NR0B1 (nuclear receptor subfamily 0 group B member 1)
- NR0B2 (nuclear receptor subfamily 0 group B member 2)
- NR3C1 (nuclear receptor subfamily 3 group C member 1)
- NRG1 (neuregulin 1)
- OSBPL7 (oxysterol binding protein like 7)
- PPP3R1 (protein phosphatase 3 regulatory subunit B, alpha)
- PRPH (peripherin)
- PTK2B (protein tyrosine kinase 2 beta)
- RNF34 (ring finger protein 34)
- SMC1A (structural maintenance of chromosomes 1A)
- SPATA6 (spermatogenesis associated 6)
- TANK (TRAF family member associated NFKB activator)
- TBC1D1 (TBC1 domain family member 1)
- TCP11L1 (t-complex 11 like 1)
- TGM2 (transglutaminase 2)
- WASHC3 (WASH complex subunit 3)
- XPNPEP2 (X-prolyl aminopeptidase 2)
- ZWINT (ZW10 interacting kinetochore protein)
- ZXDB (zinc finger X-linked duplicated B)
- ZXDC (ZXD family zinc finger C)

Down-regulated or lower (67):
- ACSBG1 (acyl-CoA synthetase bubblegum family member 1)
- ADAM17 (ADAM metallopeptidase domain 17)
- ADCY2 (adenylate cyclase 2)
- ARHGAP1 (Rho GTPase activating protein 1)
- ARPC4 (actin related protein 2/3 complex subunit 4)
- ATP6V0E1 (ATPase H+ transporting V0 subunit e1)
- B4GALT7 (beta-1,4-galactosyltransferase 7)
- BATF (basic leucine zipper ATF-like transcription factor)
- BCL3 (BCL3 transcription coactivator)
- C2 (complement C2)
- CACNB1 (calcium voltage-gated channel auxiliary subunit beta 1)
- CALU (calumenin)
- CATSPERG (catsper channel auxiliary subunit gamma)
- CCL18 (C-C motif chemokine ligand 18)
- CDC14B (cell division cycle 14B)
- CEP164 (centrosomal protein 164)
- CHD7 (chromodomain helicase DNA binding protein 7)
- CHD8 (chromodomain helicase DNA binding protein 8)
- CLN3 (CLN3 lysosomal/endosomal transmembrane protein, battenin)
- CNOT8 (CCR4-NOT transcription complex subunit 8)
- COL4A3 (collagen type IV alpha 3 chain)
- COL6A1 (collagen type VI alpha 1 chain)
- COPZ1 (coat protein complex I subunit zeta 1)
- CPNE6 (copine 6)
- CPS1 (carbamoyl-phosphate synthase 1)
- CPS1-IT1 (CPS1 intronic transcript 1)
- CSGALNACT2 (chondroitin sulfate N-acetylgalactosaminyltransferase 2)
- CYP2A7 (cytochrome P450 family 2 subfamily A member 7)
- DDO (D-aspartate oxidase)
- DHDDS (dehydrodolichyl diphosphate synthase subunit)
- DHRS7 (dehydrogenase/reductase 7)
- DLG3 (discs large MAGUK scaffold protein 3)
- DNAL4 (dynein axonemal light chain 4)
- DRAM1 (DNA damage regulated autophagy modulator 1)
- DSC3 (desmocollin 3)
- ENPP1 (ectonucleotide pyrophosphatase/phosphodiesterase 1)
- FBLN1 (fibulin 1)
- FBXO38 (F-box protein 38)
- FXR2 (FMR1 autosomal homolog 2)
- GINS2 (GINS complex subunit 2)
- GOLPH3 (golgi phosphoprotein 3)
- GORASP2 (golgi reassembly stacking protein 2)
- GULP1 (GULP PTB domain containing engulfment adaptor 1)
- GYG2 (glycogenin 2)
- HLA-DRA (major histocompatibility complex, class II, DR alpha)
- ID4 (inhibitor of DNA binding 4)
- IDH3G (isocitrate dehydrogenase (NAD(+)) 3 non-catalytic subunit gamma)
- IGF2BP2 (insulin like growth factor 2 mRNA binding protein 2)
- IKBKB (inhibitor of nuclear factor kappa B kinase subunit beta)
- IL1R1 (interleukin 1 receptor type 1)
- ILK (integrin linked kinase)
- ISL1 (ISL LIM homeobox 1)
- MAP7D1 (MAP7 domain containing 1)
- NAXD (NAD(P)HX dehydratase)
- NET1 (neuroepithelial cell transforming 1)
- NMT1 (N-myristoyltransferase 1)
- NOTCH1 (notch receptor 1)
- NPR2 (natriuretic peptide receptor 2)
- OGFRL1 (opioid growth factor receptor like 1)
- OPLAH (5-oxoprolinase, ATP-hydrolysing)
- PPP1R17 (protein phosphatase 1 regulatory subunit 17)
- REX1BD (required for excision 1-B domain containing)
- RGS2 (regulator of G protein signaling 2)
- SLC25A13 (solute carrier family 25 member 13)
- SUGCT (succinyl-CoA:glutarate-CoA transferase)
- XBP1 (X-box binding protein 1)
- ZNF132 (zinc finger protein 132)

Set: CPC002 HA1E 24H-BRD-K91509126 (piceatannol)-10.0
